Organism: Homo sapiens
Source: Harmonizome dataset NIBR DRUG-seq U2OS MoA Box Gene Expression Profiles
Set type: drug perturbation
Association: gene-drug perturbation associations by differential expression of gene following drug perturbation
Measurement: gene expression by RNA-seq

Increased expression (1):
- FKBP1A (FKBP prolyl isomerase 1A)

Gene list: BC-39-JG96_1uM
Dose=1uM, Gemfibrozil, PPARalpha Agonists targeting PPARA (Novartis, 3463)
Link: https://pubchem.ncbi.nlm.nih.gov/compound/3463
